Set: LJP005 MDAMB231 24H-vemurafenib-3.33
Species: Homo sapiens
Database: Enrichr library LINCS L1000 Chem Pert
Set type: genes differentially expressed after treatment with a drug or compound
Resource: https://clue.io/

Up-regulated or higher (30):
SGCE, HSPB8, CLU, ZIC1, OLFM1, EPHX1, P3H2, TAGLN, TIMM17B, DCLK1, PSAT1, SLC25A13, TUBB2B, SLC7A5, AGTR1, ATF3, LIMCH1, PLAAT3, SMCO4, SORD, DMD, PTN, SORBS1, GATA3, ASNS,
MATN2, RAB20, FZD7, RHOQ, PIR

Down-regulated or lower (20):
- GZMA (granzyme A)
- ARPP19 (cAMP regulated phosphoprotein 19)
- CA12 (carbonic anhydrase 12)
- ARHGEF3 (Rho guanine nucleotide exchange factor 3)
- IVNS1ABP (influenza virus NS1A binding protein)
- ETV1 (ETS variant transcription factor 1)
- TMEM158 (transmembrane protein 158)
- CXCL11 (C-X-C motif chemokine ligand 11)
- S100A8 (S100 calcium binding protein A8)
- MMP1 (matrix metallopeptidase 1)
- HOXA10 (homeobox A10)
- E2F2 (E2F transcription factor 2)
- HES1 (hes family bHLH transcription factor 1)
- CXCL10 (C-X-C motif chemokine ligand 10)
- LYZ (lysozyme)
- CA2 (carbonic anhydrase 2)
- FAP (fibroblast activation protein alpha)
- SERPINB3 (serpin family B member 3)
- GPRC5A (G protein-coupled receptor class C group 5 member A)
- ETS2 (ETS proto-oncogene 2, transcription factor)
